Set: Rna-Sequence Epithelial-Specific Active Mtor GSE132675 1
Species: Mus musculus
Database: Enrichr library RNAseq Automatic GEO Signatures Mouse
Study: GSE132675
Set type: genes differentially expressed between conditions of a GEO RNA-seq study

Up-regulated or higher (248):
1700030K09Rik, 2810039B14Rik, 4930562C15Rik, A530016L24Rik, Abcb6, AC149090.1, Acaa2, Acot1, Acox2, Adam8, Adamtsl4, Agrp, Ahsa1, Ahsa2, AI606181, Aire, Akr1b8, Aldh1a2, Aldh3b1, Amhr2, Angptl4, Aoc1, Apol9a, Areg, Arhgdib,
Asns, Atf5, Atp5mc2, B4galt4, Bace2, Basp1, BC030500, BC048546, Bst2, C2, C4b, Cacnb3, Cars1, Catsper2, Cav1, Cbr3, Ccl20, Cd14, Cd177, Cdh26, Cdk1, Cep89, Ces1b, Ces1f, Ces1h,
Cfap184, Cfap52, Cfap53, Cfap77, Cks2, Cldn15, Cldn2, Clec10a, Clu, Cmbl, Cpxm1, Creld2, Cryab, Cxcl5, Cygb, Cyp2a5, Cyp2b10, Cyp4f39, Dll3, Ecm1, Eif4ebp1, Eln, Ercc1, Eya2, Fbxl2,
Fbxw8, Fer1l5, Frat1, Ftl1, Fuom, Gabarapl1, Gas1, Gchfr, Gdf15, Ghrl, Gm16042, GM20388, Gm28040, Gm28438, Gm4332, Gm5617, Gm7367, Gm973, Gpx2, Gsn, Gstm1, Gstp2, Gtsf1l, H2-DMb2, H2-Q7,
H2bc4, H3c15, Has1, Hcar2, Hck, Hexa, Hmgcs2, Hmox1, Hsf2bp, Hsp90aa1, Hsp90ab1, Hspb1, Hspb8, Hspd1, Hspe1, Hsph1, Htatip2, Ifitm1, Igfbp2, Igflr1, Inpp5j, Itgb7, Josd2, Kcna6, Kcnk1,
Kcnmb1, Lgals1, Lgals3, Lgals3bp, Lgals4, Lif, Lipe, Llph-ps2, Lmo1, Lrg1, Lrmda, Lrtm2, Ly6a, Ly6c1, Ly6g6e, Lypd6b, Maff, Map3k6, Mgmt, Misp3, Mlycd, Mrps6, Mst1, Mt1, Mt2,
Mthfd2, Mypop, Myrf, Naaa, Nat8l, Neurl1a, Nkain4, Myc, Nol3, Nr1d1, Nrm, Nrxn2, Nudc, Nudt1, Pcolce, Pdk4, Ggt1, Pierce1, Plac9, Plaur, Plet1, Plin2, Plk3, Plod1, Poln, Prcd,
Prkar1b, Prmt8, Proca1, Procr, Psapl1, Psat1, Ptges3, Ptgis, Pmp22, Rab31, Rarres2, Rasl10b, Rcan1, Rell2, Rhebl1, Rnaset2b, RP23-121M22.6, RP23-325D10.3, RP24-160I20.1, RP24-560O24.2, Rpl37rt, Rsph3b, Rtkn2, S100b, Sapcd2,
Scel, Scrn1, Scx, Sdcbp2, Sdf2l1, Sectm1b, Serping1, Shisa8, Slc22a1, Slc22a12, Slc25a20, Slc3a2, Slurp1, Smoc1, Sp110-ps2, Spock2, Srxn1, Stbd1, Stc2, Steap4, Stip1, Syt5, Tcerg1l, Tgm5, Them5,
Timp4, Tm4sf1, Tmc5, Tmem151a, Tmem171, Tmem254, Tmem51, Tmem52, Tmem86a, Tmsb10, Tmsb15b1, Tnfaip2, Tox2, Tsku, Txnip, Uchl1, Ugt1a6b, Upk3b, Wdr38, Wnt10b, Wnt7a, Zfp972

Down-regulated or lower (250):
Rslcan18, Fgf9, Ccdc122, Hecw2, Zfp281, Zfp84, Lipg, Aqp4, Akap19, Naa30, Zfp280c, Ugt1a1, Mrip-ps, Per3, Ccdc88c, Prex2, Mtf2, Tmem161b, Snca, Noct, Nynrin, Cnksr2, Calcrl, Fat4, Klf5,
Fmn1, Tnik, Col4a5, Ddx60, Slc8a1, Slc38a2, Pard3b, Herc3, Thbs2, Pcdhgb5, Cacna1b, She, Ca4, Dgkh, Mtus2, Acss3, Fads2, Fez1, Map3k15, Gja4, Csrnp2, Tent5a, Kctd7, Zbtb39, Gm7008,
Slc16a9, Ros1, Rdh9, Gm14325, Efnb2, Sytl4, Onecut3, Prkd3, Tlr5, Cxcl12, Dtwd2, Zfp426, Slc4a4, Atp6-ps, Scd2, Prkn, Cited2, Maf, Atp2b2, Dsn1, Ksr2, Ccdc71l, Rmp64, Rab40b, Pclo,
Nr3c2, Khdrbs2, Golm2, Itih5, Gucy1a2, Zfp551, Zfp266, Trim36, Ppp2r3a, Kpna4, Fgfr2, Myh7, 4930503L19Rik, GM21962, Fancb, Tnfaip8l3, Gm20517, Prrt2, Cadm2, Gm11799, Cntln, Samtor, Zeb1, Igdcc4, Tob2,
Kl, Sft2d1rt, Tfrc, Slc15a1, Trpm6, Zfp267, Gm14399, Cacna2d1, Hs6st3, F830016B08Rik, Lepr, Bmp2, Epha7, Nfkbiz, Ebf1, Rbm12b1, Egr1, Kdr, H2-T5, Gm28778, Slc16a12, Garin4, Fbxl21, Cldn8, Arid4a,
Pkhd1, Rnaset2a, Fam13b, Ctnnal1, Zfp790, Btnl9, Kcnj13, Fbxo5, Bcl2a1d, Sik2, Rbm12b2, Bhlha15, Catspere2, Esrrg, Senp5, Zfp729b, Map9, Tdrd5, Spring1, Gimap6, Greb1, Zfp273, Matcap1, Pik3r3, Satb1,
Zscan30, Adamts8, Grm5, Ablim2, Ryr2, Filip1l, Anxa11, Gm45226, Zfp317, Abca1, Rasgrp3, Srgap3, Rap1gap2, Spry1, Diaph2, Mgat2, Gm12918, Ttc6, Fam135a, Fut9, Dtna, Cdh5, Tcf4, BC067074, Gas2,
Rps6ka5, Ccdc15, Myh11, Acat3, Atp10d, Gramd1b, Ubash3b, Syde2, Zfp597, Peli1, Cyyr1, Klf6, Trps1, Gng2, Sox7, RP23-281F13.1, Mmrn1, Armcx1, Klf4, Slc10a5, Pde11a, Rims2, Ednrb, Hykk, Il18rap,
Prkcz2, Plk2, Itga8, Susd4, Gm14403, Shroom1, Pcdhga5, Rbak, Mylip, Polr3f, Cthrc1, Reln, Frem1, Sh3bp5, Ccng2, Frem2, Scube2, Hhip, Galnt5, Cnga1, Klf7, Gm42927, Rbpj-ps3, Cfap47, Rbm15,
Pgm2l1, Slc3a1, Notch3, Zfp747, Zfp568, Tppp, Adamts5, Adamts1, Myo9a, Fbn2, Pard6g, Avpr1a, Elf5, Nufip2, Fosb, Tbx3, Vmn2r29, Dixdc1, Gnpda2, Zfp953, Cry1, Abcg5, Dll4, Wipi1, Sytl5
